Organism: Homo sapiens
Source: Enrichr library LINCS L1000 Chem Pert
Set type: genes differentially expressed after treatment with a drug or compound
Resource: https://clue.io/

Up-regulated or higher (66):
- ABCF3 (ATP binding cassette subfamily F member 3)
- AKR1A1 (aldo-keto reductase family 1 member A1)
- ALDH7A1 (aldehyde dehydrogenase 7 family member A1)
- APBB2 (amyloid beta precursor protein binding family B member 2)
- ASF1A (anti-silencing function 1A histone chaperone)
- ASPH (aspartate beta-hydroxylase)
- ATP2B1 (ATPase plasma membrane Ca2+ transporting 1)
- B4GALT4 (beta-1,4-galactosyltransferase 4)
- BAHCC1 (BAH domain and coiled-coil containing 1)
- BATF (basic leucine zipper ATF-like transcription factor)
- BZW1 (basic leucine zipper and W2 domains 1)
- C1QA (complement C1q A chain)
- C1QB (complement C1q B chain)
- CA5BP1 (carbonic anhydrase 5B pseudogene 1)
- CAPN9 (calpain 9)
- CASQ2 (calsequestrin 2)
- CBFA2T2 (CBFA2/RUNX1 partner transcriptional co-repressor 2)
- CBLB (Cbl proto-oncogene B)
- CCND3 (cyclin D3)
- CD59 (CD59 molecule (CD59 blood group))
- CD93 (CD93 molecule)
- CDC14B (cell division cycle 14B)
- CDK10 (cyclin dependent kinase 10)
- CDKN2A (cyclin dependent kinase inhibitor 2A)
- CHCHD7 (coiled-coil-helix-coiled-coil-helix domain containing 7)
- DEPDC1 (DEP domain containing 1)
- DHTKD1 (dehydrogenase E1 and transketolase domain containing 1)
- DICER1 (dicer 1, ribonuclease III)
- DKK3 (dickkopf Wnt signaling pathway inhibitor 3)
- DTNA (dystrobrevin alpha)
- DYNC1LI2 (dynein cytoplasmic 1 light intermediate chain 2)
- EPS8L1 (EPS8 signaling adaptor L1)
- EPS8L2 (EPS8 signaling adaptor L2)
- FKBP4 (FKBP prolyl isomerase 4)
- GBX2 (gastrulation brain homeobox 2)
- GOLGA1 (golgin A1)
- HADHA (hydroxyacyl-CoA dehydrogenase trifunctional multienzyme complex subunit alpha)
- HAVCR1 (hepatitis A virus cellular receptor 1)
- HBS1L (HBS1 like translational GTPase)
- HLA-DRA (major histocompatibility complex, class II, DR alpha)
- IDH3A (isocitrate dehydrogenase (NAD(+)) 3 catalytic subunit alpha)
- IGFBP1 (insulin like growth factor binding protein 1)
- IMPG1 (interphotoreceptor matrix proteoglycan 1)
- KCNK1 (potassium two pore domain channel subfamily K member 1)
- LDAH (lipid droplet associated hydrolase)
- MRPL24 (mitochondrial ribosomal protein L24)
- NAXD (NAD(P)HX dehydratase)
- NEU2 (neuraminidase 2)
- NFIB (nuclear factor I B)
- NPAS1 (neuronal PAS domain protein 1)
- NPR2 (natriuretic peptide receptor 2)
- NR0B2 (nuclear receptor subfamily 0 group B member 2)
- NR2E3 (nuclear receptor subfamily 2 group E member 3)
- P2RY2 (purinergic receptor P2Y2)
- PGRMC1 (progesterone receptor membrane component 1)
- PROM1 (prominin 1)
- PVR (PVR cell adhesion molecule)
- RAD51C (RAD51 paralog C)
- RBCK1 (RANBP2-type and C3HC4-type zinc finger containing 1)
- RIPOR1 (RHO family interacting cell polarization regulator 1)
- STUM (stum, mechanosensory transduction mediator homolog)
- TAF4B (TATA-box binding protein associated factor 4b)
- TEDC2 (tubulin epsilon and delta complex 2)
- TNIP1 (TNFAIP3 interacting protein 1)
- WASHC3 (WASH complex subunit 3)
- ZKSCAN4 (zinc finger with KRAB and SCAN domains 4)

Down-regulated or lower (68):
ABCC6 ABCC8 ACTB ADIPOR2 ADO AKR1C1 ALG12 AMBN ANK1 APOOL APPBP2 ARID4B BMP7 BMP8B BTN3A1 CAMSAP2 CASP10 CBLL1 CD84 CDHR1 CDK6 COG7 CTSE DACT1 DDX47
DENR DGKZ DIO3 DUSP1 EDNRB EGFR ERGIC3 FAM13A FBXW12 GAP43 GHITM GPER1 GRM4 GSK3A HCG4B HELZ ICAM3 IDS IL17RC IL1B INE1 INPP5D ITIH4 KCNF1 KLHL21
LRPAP1 MAGEC3 MISP NUP93 PCM1 POLD4 PRG4 PSMA7 RAB31 RFX5 RNF24 SLC35A1 TBC1D30 TFDP1 VAMP4 VAT1 WDTC1 XPNPEP3

Gene list: CPC009 VCAP 6H-BRD-K83670234-10.0
